Atazanavir (sulfate)_A549
Homo sapiens, Harmonizome dataset Tahoe Therapeutics Tahoe 100M Perturbation Atlas

Atazanavir (sulfate) perturbation in A549 cell line (Tahoe Therapeutics)

Set type: drug perturbation
Association: gene-drug perturbation associations by differential expression of gene following drug perturbation
Measurement: gene expression by RNA-seq

Increased expression (100):
- AKAP12 (A-kinase anchoring protein 12)
- SPTBN1 (spectrin beta, non-erythrocytic 1)
- MCL1 (MCL1 apoptosis regulator, BCL2 family member)
- TRIO (trio Rho guanine nucleotide exchange factor)
- SOD2 (superoxide dismutase 2)
- MYH9 (myosin heavy chain 9)
- USP34 (ubiquitin specific peptidase 34)
- FMNL2 (formin like 2)
- AKAP13 (A-kinase anchoring protein 13)
- CLTC (clathrin heavy chain)
- NRIP1 (nuclear receptor interacting protein 1)
- PABPC1 (poly(A) binding protein cytoplasmic 1)
- ZCCHC7 (zinc finger CCHC-type containing 7)
- GOLGA4 (golgin A4)
- ADAM17 (ADAM metallopeptidase domain 17)
- BIRC6 (baculoviral IAP repeat containing 6)
- SPAG9 (sperm associated antigen 9)
- PSME4 (proteasome activator subunit 4)
- UACA (uveal autoantigen with coiled-coil domains and ankyrin repeats)
- HERC4 (HECT and RLD domain containing E3 ubiquitin protein ligase 4)
- MDM2 (MDM2 proto-oncogene)
- DSCAM (DS cell adhesion molecule)
- FLNB (filamin B)
- UBR5 (ubiquitin protein ligase E3 component n-recognin 5)
- CRIM1 (cysteine rich transmembrane BMP regulator 1)
- LAMC1 (laminin subunit gamma 1)
- RB1CC1 (RB1 inducible coiled-coil 1)
- SEC31A (SEC31 homolog A, COPII component)
- NAV2 (neuron navigator 2)
- TTC3 (tetratricopeptide repeat domain 3)
- OGA (O-GlcNAcase)
- TAF15 (TATA-box binding protein associated factor 15)
- MSN (moesin)
- ITGA2 (integrin subunit alpha 2)
- SBF2 (SET binding factor 2)
- GFPT1 (glutamine--fructose-6-phosphate transaminase 1)
- DYNC1H1 (dynein cytoplasmic 1 heavy chain 1)
- CTNND1 (catenin delta 1)
- SIPA1L3 (signal induced proliferation associated 1 like 3)
- SETD5 (SET domain containing 5)
- ARHGAP5 (Rho GTPase activating protein 5)
- USP9X (ubiquitin specific peptidase 9 X-linked)
- IQGAP1 (IQ motif containing GTPase activating protein 1)
- MACF1 (microtubule actin crosslinking factor 1)
- KMT2C (lysine methyltransferase 2C)
- DGKD (diacylglycerol kinase delta)
- ERRFI1 (ERBB receptor feedback inhibitor 1)
- NBAS (NBAS subunit of NRZ tethering complex)
- TNIP1 (TNFAIP3 interacting protein 1)
- MON2 (MON2 regulator of endosome-to-Golgi trafficking)
- MAP2K1 (mitogen-activated protein kinase kinase 1)
- CALU (calumenin)
- MED13 (mediator complex subunit 13)
- LAMC2 (laminin subunit gamma 2)
- VCL (vinculin)
- EEF1A1 (eukaryotic translation elongation factor 1 alpha 1)
- AHNAK (AHNAK nucleoprotein)
- ESYT2 (extended synaptotagmin 2)
- VMP1 (vacuole membrane protein 1)
- TRPM7 (transient receptor potential cation channel subfamily M member 7)
- KDM3A (lysine demethylase 3A)
- AKAP9 (A-kinase anchoring protein 9)
- ZNF146 (zinc finger protein 146)
- CSNK1A1 (casein kinase 1 alpha 1)
- YEATS2 (YEATS domain containing 2)
- PRRC2C (proline rich coiled-coil 2C)
- ITSN2 (intersectin 2)
- TBC1D22A (TBC1 domain family member 22A)
- USP47 (ubiquitin specific peptidase 47)
- KIF16B (kinesin family member 16B)
- ATXN2 (ataxin 2)
- AKT3 (AKT serine/threonine kinase 3)
- PLEC (plectin)
- HUWE1 (HECT, UBA and WWE domain containing E3 ubiquitin protein ligase 1)
- JMJD1C (jumonji domain containing 1C)
- NDEL1 (nudE neurodevelopment protein 1 like 1)
- NGLY1 (N-glycanase 1)
- CLINT1 (clathrin interactor 1)
- MKI67 (marker of proliferation Ki-67)
- LAMB3 (laminin subunit beta 3)
- ZFC3H1 (zinc finger C3H1-type containing)
- GOLGA2 (golgin A2)
- COPA (coat protein complex I subunit alpha)
- PTPRJ (protein tyrosine phosphatase receptor type J)
- PICALM (phosphatidylinositol binding clathrin assembly protein)
- ITCH (itchy E3 ubiquitin protein ligase)
- PMM2 (phosphomannomutase 2)
- GOLGB1 (golgin B1)
- IBTK (inhibitor of Bruton tyrosine kinase)
- ETNK1 (ethanolamine kinase 1)
- PALM2AKAP2 (PALM2 and AKAP2 fusion)
- BMAL2 (basic helix-loop-helix ARNT like 2)
- ASH1L (ASH1 like histone lysine methyltransferase)
- SEPTIN9 (septin 9)
- VEZT (vezatin, adherens junctions transmembrane protein)
- PFKFB3 (6-phosphofructo-2-kinase/fructose-2,6-biphosphatase 3)
- TPD52 (tumor protein D52)
- ENTPD7 (ectonucleoside triphosphate diphosphohydrolase 7)
- RAB1A (RAB1A, member RAS oncogene family)
- RASA2 (RAS p21 protein activator 2)

Decreased expression (100):
GAPDH, FTL, TMSB10, RPS19, MT2A, RPS6, RPS16, VIM, RPLP1, FTH1, RPL23, PDE4D, RPL19, KRT81, RPS8, ACTG1, RPL12, IGFBP4, HSP90AA1, RPL26, POTEF, KYNU, KRT7, PAPPA, RPL28,
RPL37A, PKM, RPL8, TPT1, RPS27A, RPS13, RPL31, RPLP2, RPLP0, RPS24, RPS29, RPS3, PFN1, RPL35A, SERPINE1, PTMA, RACK1, AKR1C2, S100A10, MT1X, RPS23, RPS5, RPL18, EIF1, RPL32,
RPL13A, NAMPT, ASPH, RPS11, EGR1, RPS4X, RPS25, RPL11, RPS21, RPL7A, MAML3, TPI1, IER3, RPS17, ANXA2, HMGA1, RPL9, TPM1, UBC, RPS14, RPL37, ASTN2, TKT, RPS27, KRT18,
RPL34, RPS2, ERO1A, RPL35, LOC112694756, ALDH1A1, AKR1B1, EEF1G, IFI6, GSTP1, ENO1, RPL36, NQO1, COXFA4L3, ALCAM, RPL27, RPS20, HSP90AB1, NUCKS1, ZBTB20, TNFAIP2, IMMP2L, FOSB, RPS12, EIF4A1
